Organism: Homo sapiens
Source: ChEA3 benchmark signatures
Content: genes that go down after a single transcription factor is knocked out, knocked down or overexpressed (GEO study)

Genes (264):
RPL8, DLGAP5, IFITM1, GYG1, RPL13AP5, PTTG1, CD24, JARID2, STMN3, EIF3H, LIN28A, PSMB3, GLO1, COL4A1, RPS16, PLS3, HDAC1, LTA4H, DDIT4, MIF, HMGCS1, MT1F, ATP5PO, EPB41L4A-AS1, TYMSOS,
PTBP3, ALPL, NDUFB7, PPP2R1A, COX7A2, RPL17, PIM2, ECH1, TUBB2B, CMAS, COX7C, SOD1, PCNP, RPL13AP6, RPL13A, RPS15, PSMB7, RARRES2, ARGLU1, UCHL1, MDH1, RPS9, FDFT1, LRATD2, UBB,
TMED9, MT2A, ENO1, SEPHS1, PRDX6, GJA1, ITM2C, TXNIP, RPLP0, APOE, LGALS1, ATP5F1A, PDLIM1, CRABP2, RPL18A, EIF2S3, COX7A2L, RPL3, COX4I1, EIF4B, PRDX4, OSTC, IMPDH2, RAB11A, RPSA,
HMGA1, PIM1, APP, CCNB2, STT3A, DPYSL2, COL1A1, XPO1, SOX2, MT1A, MED28, SYNCRIP, CALM3, LAIR1, SALL2, OSTCP2, SEC61B, SLC7A3, RPL23, RPL4, SNAR-A1, ZFAND5, RPS19, UCA1, ACAT2,
RPS18, PTPRZ1, IFITM3, QPRT, PRODH, TPI1, ATP5F1B, GLG1, CSRP2, HSP90AB1, EMP3, RPL37A, IGFBP2, ID3, RASL11B, PGK1, PGM1, COX6C, NPC2, IDH1, RPL15, MAD2L2, PSMB6, SAT1, DNAJB6,
SRSF5, CKS2, MCM3, TMED10P1, TMEM59, HNRNPA1P33, TMSB10, SCD, CCDC34, PAK1, CDH1, RPS4X, CLNS1A, KCNK12, SEC11C, PPT1, TFRC, ALDOC, VCAN, PWP1, QARS, LDHA, TRIML2, POU5F1, CAMKV,
RPS5, TMED2, ALDOA, AURKB, SNHG1, RPRM, MTA3, SRSF1, PSME2, RPLP1, PSMB5, S100A4, CSTB, ERH, GSTP1, SALL4, PGAM4, LITAF, RBPMS2, MTFP1, TEAD2, SEC61G, MT1H, LAMA5, EPCAM,
PDHB, MRS2, RPS10, RRM1, ATP5MC2, KDM5B, PMEL, FRAT2, LY6E, DARS1, ALDH7A1, MT1G, ATP5PD, F2R, SHISA2, P3H2, TRIM71, CKAP4, TMEM158, RPL38, RPL35A, RPS3, HSD17B4, RPL12, PRCP,
AUTS2, RAB17, BNIP3, FTL, SLC25A5, SERPINE2, RPS27, OAZ2, GAPDH, UQCRHL, PLAAT3, EEF1G, RPUSD4, SEMA6A, VGF, ACOT13, CIAO2A, CNIH4, SLC16A3, HERC5, PPA1, AKR1A1, APOBEC3B, CEBPZ, ANXA2P2,
PGAM1, CARM1, PDIA6, RPS15A, SOX21, PARL, AP1S1, SLC25A3, SND1, RPL19P12, H4C3, NDUFS5, RND2, RPS13, CNMD, IFITM2, SLC2A3, ADM, UBC, CCN1, PTTG3P, TOP2A, SNURF, UGP2, EIF4H,
WDFY1, RPL24, SFRP2, ACP1, PSMD6, LAPTM4B, SUMO2, PRDX1, TECR, MSH6, ATP6V1B2, NUCLEOLIN, MT1X, EMD

Experiment: POU5F1 OE HUMAN GSE34920 CREEDSID GENE 1423 DOWN
